# GSK3A_KD_GDS4305_178_human_HL-60 acute myeloid leukemia cell line

Organism: Homo sapiens
Source: Harmonizome dataset GEO Signatures of Differentially Expressed Genes for Gene Perturbations
Set type: gene perturbation
Association: gene-gene associations by differential expression of gene A following perturbation of gene B
Measurement: gene expression by microarray

Increased expression (265):
ACTN4, ADA2, ADCY7, ADD2, ADORA3, ADRA2B, AIF1, ANKMY1, AP1AR, AP1S2, APOL5, ARHGEF3, ATG2A, ATXN1, BATF3, BAZ2B, BCL2L2, BHMT, BLVRB, BNIP3L, C6, CA10, CACNA1G, CADM4, CALHM2,
CAPN3, CASP7, CASP8, CBX5, CCDC69, CCL2, CCN3, CCND3, CCNE2, CCNG2, CCR1, CD14, CD1D, CD300A, CD36, CD52, CD86, CDKN2C, CES1, CFP, CHI3L1, CHMP5, CLEC3B, CLEC4A, CLEC7A,
COG4, COL8A2, COL9A3, CORO1C, CORO2B, COX7A2, CREB3L2, CRISPLD2, CSF3R, CSNK1G2, CYBA, CYP3A5, DCAF4, DDX11, DDX42, DECR1, DHRS7B, DIAPH3, DNAI2, DNASE1L1, DNPH1, DPF2, DR1, DYNLRB1, EEA1,
EID1, ELK1, ERAP2, ESR2, FAM184A, FCGR2B, FCGRT, FGF23, FGR, FIG4, FILIP1L, FLOT1, FNTB, FOS, FPR2, GBP2, GLIPR1, GPC5, GPR21, GRIA3, GTF2F1, GTF2H4, H1-2, HBQ1, HCK,
HIPK2, HK1, HLA-DMB, HLA-DPB1, HMGA1, HMMR, HNRNPA2B1, HPD, HSD17B10, IL10RA, IL12RB2, IPCEF1, ISG20L2, ITGB7, KAT2B, KCNK15, KCTD12, KIAA0319L, KRT12, LILRA2, LILRB2, LIN7C, LINC00342, LPA, LPAL2,
LPAR6, LPIN2, LRP10, LSM5, LTBP4, LXN, LY96, MAFB, MAGEB3, MAGEC2, MARCHF7, MCM3, MCUB, MED13L, MED6, MIR124-1HG, MLPH, MMP9, MPZ, MUC3B, MX2, MYO1E, MYO6, MYOM1, NAGK,
NDUFB4, NEBL, NIBAN1, NOD1, NQO1, NRGN, OAZ1, OGFRL1, OPCML, P2RY13, PABPC1, PAK4, PALM, PAN2, PAPOLG, PBK, PBX3, PDE6C, PDGFRA, PDLIM2, PHACTR2, PITX2, PLA2G7, PPP1CC, PPP3R1,
PRG3, PRKRIP1, PRL, PSG3, PSMB9, PSME1, PTGES3, PTGS1, PTPRC, PTX3, QPCT, RAB11FIP1, RAB8A, RASGRP1, RCBTB2, REV3L, RGS2, RIT2, RNASE1, RNASE6, RNF11, RNF115, RNF6, RPL13P5, RPL26P36,
RPS15, S100A4, S100A6, SAMSN1, SASH3, SCARF1, SCN11A, SEC23A, SEC24A, SEMA3C, SGK1, SGK3, SIRPB1, SLC10A2, SLC14A1, SLC26A10P, SLC2A6, SLC35E2A, SLC36A1, SLCO1A2, SLITRK5, SMAD7, SMARCA4, SMARCE1, SNHG17,
SNX19, SPHK2, SPRR1A, SSBP2, SSX1, STEAP1B, TAF1, TH, THEMIS2, TM6SF1, TM6SF2, TM9SF3, TMCO6, TMEM45A, TNFSF14, TNFSF9, TP53I3, TRAF3IP3, TREM1, TRIB2, TRIM22, TRIM66, TSC22D1, TSC22D3, TSPYL4,
TUBA1A, TUT4, UBD, UGGT2, USP13, WDFY3, WDR13, WIPI1, WSB1, WSB2, YY1, ZNF137P, ZNF443, ZNF446, ZNF500

Decreased expression (213):
YWHAE, NDUFC1, ADM, SEMA3G, ADGRA3, TRIM32, MYC, RAP1GAP2, ACADL, TERT, FSTL4, NHERF2, PTGER2, SRRM2, DDX31, ANKRD28, ITSN1, KNG1, ZFP36L2, CEP72, ACR, DDN, SLC25A32, LSAMP, FAM111A,
MTHFD2, PCMT1, TBC1D4, ZBTB5, C3orf36, P2RX7, STRADA, BEX4, HOMER1, AKAP7, PNPO, IL10, FKBP8, CEACAM6, MRS2, UNC13A, TMED5, EHD4, MRPL46, APC2, MRPL4, RNF126, ZNF609, ARIH1, ATOX1,
HSPB2, RRP9, GEMIN2, NCAPD3, S100A7, NRIP3, NOL10, RNASEH2A, ME2, GPR107, RAB13, RNF19B, RGS16, GFI1B, ODAM, RABEPK, ALOX12, TSLIG3A, TMEM33, CHORDC1, ALPI, SIRAL2, RORC, GAL, TOP3A,
COX6C, CBR4, CDC42, EPB41, RPP40, GPBP1L1, REXO2, HGF, AZU1, TGS1, TMEM14A, DDX21, ITGA4, HOMER3, CD320, HYPK, PIP4K2C, PLD3, ZNF646, SPATA2L, CA8, SERINC1, EEF1A1P42, SLC15A1, TWIST1,
NAP1L1, RALBP1, GOT1, SPARC, KRT14, FMO3, RPL39L, RRN3, SATB1, UCHL1, ITGAE, ALCAM, POLR1G, ICAM2, RAP2B, NDUFB5, SLC7A5, LZTFL1, ILF3, SLC35B1, TENT5C, SLC25A11, SLC39A14, TNFAIP6, PAGR1,
UBIAD1, TFB2M, ZNF667, CD83, FGA, KLF11, TSEN34, NACA, KRT18P27, TGIF1, PRKACB, ZNF556, UBAC1, SMCHD1, NELL1, RARA, ADAMTS5, CNGB3, MEST, PRKY, ZNF528, ADGRL3, ZNF468, WIF1, BIK,
DMD, SENP7, COL4A3, DPP6, MNS1, NOP10, TGFBI, IQSEC2, FGD2, DDI2, RPA1, CCDC86, NSMF, DRG1, PRPSAP1, DEFB1, TARBP1, MYLIP, PAICS, ACTA2, UROS, TMEM115, PLS1, CELF2, SQSTM1,
CILK1, ABLIM1, TRMT61B, CD38, RPS27A, TBR1, BAG2, UGT1A6, TSN, GJA1, SUPV3L1, GYPB, FJX1, ZNF770, SLC35A3, IFNA14, BDNF, MED21, BBX, ENDOD1, RFXANK, ZGPAT, RPS9, IPO4, FOXD2,
CTSG, CENPB, SDAD1, MATK, TAF4B, GTF2E2, NR1D2, PPEF2, ZNF695, OMG, NEK11, DCUN1D2, PDCD11

Study: GDS4305
Link: http://www.ncbi.nlm.nih.gov/geo/query/acc.cgi?acc=GDS4305
